Capmatinib_SNU-1
Homo sapiens, Harmonizome dataset Tahoe Therapeutics Tahoe 100M Perturbation Atlas

Capmatinib perturbation in SNU-1 cell line (Tahoe Therapeutics)

Set type: drug perturbation
Association: gene-drug perturbation associations by differential expression of gene following drug perturbation
Measurement: gene expression by RNA-seq

Increased expression (100):
GAPDH SCD PTMA HSP90AA1 ARL4C ANXA1 RPS8 HSPA8 RPS4X EEF2 ENO1 PLK2 EZR APP LDHA HSP90AB1 SPTAN1 TPT1 SET EEF1A1 ELF2 SFTPA2 ERO1A DUSP6 TM4SF1
TMSB4X NACA TUBB TXNIP MXI1 HSPH1 MACROD2 CITED2 MKI67 RIPOR2 CREB5 JUN IBTK ERRFI1 JMJD1C HSPD1 RPS6 KLF6 RPS2 RBM3 SEPTIN7 ZNF608 HDAC9 PLPP3 KMT2A
ARID1A KAT6A IL6ST RACK1 SLC25A2 TRIP12 PHC3 PRKAG2 YARS1 KPNB1 UBQLN1 PRKDC CSNK1E ARID5B UBC RSL1D1 RPL7 SERPINB1 CCND1 ANKRD36C CCNC SPRY2 SOS1 EGLN1 ITGA6
RAPGEF2 SEMA3A RPL12 PTTG1IP FUS ITPRID2 HNRNPA1 ZNF106 FBXO11 ARID4A STAU1 NQO1 CSDE1 RPL7A SNAPC3 CHSY1 PDS5A RAB6A VPS8 CALM1 GADD45B CDC16 SERINC3 MTDH TAF15

Decreased expression (100):
- CPED1 (cadherin like and PC-esterase domain containing 1)
- NBEA (neurobeachin)
- B3GALT1 (beta-1,3-galactosyltransferase 1)
- RBMS3 (RNA binding motif single stranded interacting protein 3)
- SOX6 (SRY-box transcription factor 6)
- NAV2 (neuron navigator 2)
- ALDH1A2 (aldehyde dehydrogenase 1 family member A2)
- INPP4B (inositol polyphosphate-4-phosphatase type II B)
- CACNB4 (calcium voltage-gated channel auxiliary subunit beta 4)
- IMMP2L (inner mitochondrial membrane peptidase subunit 2)
- ECT2 (epithelial cell transforming 2)
- ZCCHC7 (zinc finger CCHC-type containing 7)
- FLNB (filamin B)
- NPAS2 (neuronal PAS domain protein 2)
- VCL (vinculin)
- GLI2 (GLI family zinc finger 2)
- FNDC3B (fibronectin type III domain containing 3B)
- FOXP1 (forkhead box P1)
- DPYD (dihydropyrimidine dehydrogenase)
- CRIM1 (cysteine rich transmembrane BMP regulator 1)
- BMP10 (bone morphogenetic protein 10)
- RBM39 (RNA binding motif protein 39)
- EXOC6B (exocyst complex component 6B)
- AGAP1 (ArfGAP with GTPase domain, ankyrin repeat and PH domain 1)
- GBE1 (1,4-alpha-glucan branching enzyme 1)
- POTEF (POTE ankyrin domain family member F)
- ENOX1 (ecto-NOX disulfide-thiol exchanger 1)
- HSPA5 (heat shock protein family A (Hsp70) member 5)
- TTC28 (tetratricopeptide repeat domain 28)
- PICALM (phosphatidylinositol binding clathrin assembly protein)
- EGFR (epidermal growth factor receptor)
- PRG2 (proteoglycan 2, pro eosinophil major basic protein)
- IGF2 (insulin like growth factor 2)
- SLC1A3 (solute carrier family 1 member 3)
- CRPPA (CDP-L-ribitol pyrophosphorylase A)
- PRUNE2 (prune homolog 2 with BCH domain)
- MICAL2 (microtubule associated monooxygenase, calponin and LIM domain containing 2)
- NEBL (nebulette)
- NBAS (NBAS subunit of NRZ tethering complex)
- GCNT1 (glucosaminyl (N-acetyl) transferase 1)
- PHLDA1 (pleckstrin homology like domain family A member 1)
- DIAPH2 (diaphanous related formin 2)
- GLI3 (GLI family zinc finger 3)
- LCORL (ligand dependent nuclear receptor corepressor like)
- SMC4 (structural maintenance of chromosomes 4)
- BABAM2 (BRISC and BRCA1 A complex member 2)
- STAT1 (signal transducer and activator of transcription 1)
- CMSS1 (cms1 ribosomal small subunit homolog)
- HJURP (Holliday junction recognition protein)
- TTC17 (tetratricopeptide repeat domain 17)
- MSI2 (musashi RNA binding protein 2)
- TTC3 (tetratricopeptide repeat domain 3)
- ZBTB20 (zinc finger and BTB domain containing 20)
- DHFR (dihydrofolate reductase)
- SSBP2 (single stranded DNA binding protein 2)
- MTHFD1L (methylenetetrahydrofolate dehydrogenase (NADP+ dependent) 1 like)
- DYRK1A (dual specificity tyrosine phosphorylation regulated kinase 1A)
- BTBD9 (BTB domain containing 9)
- SFPQ (splicing factor proline and glutamine rich)
- HNRNPA2B1 (heterogeneous nuclear ribonucleoprotein A2/B1)
- ANKRD11 (ankyrin repeat domain 11)
- FAM13A (family with sequence similarity 13 member A)
- ZMYND8 (zinc finger MYND-type containing 8)
- PNISR (PNN interacting serine and arginine rich protein)
- SPRY4 (sprouty RTK signaling antagonist 4)
- CNOT1 (CCR4-NOT transcription complex subunit 1)
- UBR5 (ubiquitin protein ligase E3 component n-recognin 5)
- TEAD1 (TEA domain transcription factor 1)
- FER (FER tyrosine kinase)
- RBM26 (RNA binding motif protein 26)
- CD47 (CD47 molecule)
- DENND1A (DENN domain containing 1A)
- AHI1 (Abelson helper integration site 1)
- SBF2 (SET binding factor 2)
- RHBDD1 (rhomboid domain containing 1)
- RPL26 (ribosomal protein L26)
- RCOR1 (REST corepressor 1)
- RPL37A (ribosomal protein L37a)
- CYB5B (cytochrome b5 type B)
- PDE7B (phosphodiesterase 7B)
- PARD3 (par-3 family cell polarity regulator)
- PTEN (phosphatase and tensin homolog)
- PLXNA2 (plexin A2)
- TBL1XR1 (TBL1X/Y related 1)
- HEG1 (heart development protein with EGF like domains 1)
- G2E3 (G2/M-phase specific E3 ubiquitin protein ligase)
- PPM1L (protein phosphatase, Mg2+/Mn2+ dependent 1L)
- LRPPRC (leucine rich pentatricopeptide repeat containing)
- SMYD3 (SET and MYND domain containing 3)
- SHC1 (SHC adaptor protein 1)
- PUM2 (pumilio RNA binding family member 2)
- SRPK2 (SRSF protein kinase 2)
- TAS2R14 (taste 2 receptor member 14)
- ERC1 (ELKS/RAB6-interacting/CAST family member 1)
- PPP1R9A (protein phosphatase 1 regulatory subunit 9A)
- CNOT4 (CCR4-NOT transcription complex subunit 4)
- TMEM135 (transmembrane protein 135)
- TBCA (tubulin folding cofactor A)
- EIF4G3 (eukaryotic translation initiation factor 4 gamma 3)
- PIAS2 (protein inhibitor of activated STAT 2)
